Organism: Homo sapiens
Source: CM4AI KOLF21J CRISPRi Gene Perturbation Atlas, Harmonizome

Up-regulated genes (228):
ABCB1, ACSL5, ACTB, ACTL7A, ADAP1, ADCY2, ADRB3, AKR1C2, ALX1, ANKRD2, APOA1, APOBEC3A, APOF, APP, ARG1, ARR3, ARSF, ART1, ASH2L, ATOH1, BAAT, BHMT2, BTG1, BTG4, C10orf90,
C14orf180, C15orf62, C18orf63, C1QTNF9B, C20orf203, C3orf85, C5orf52, C8A, CABP4, CAPN9, CARD18, CASP9, CBLN3, CCDC42, CCL15, CCS, CD22, CD8A, CDK2, CDX1, CENPL, CFAP276, CFAP65, CITED1, CLIP4,
COPS3, COPZ2, CRLF3, CRYGN, CSF1R, CT55, CXADR, CXorf58, CYP26B1, CYP4A22, CYP4Z1, DHRS2, DLX4, DRD3, ELF4, ELOA2, ESAM, EVPLL, EXD3, FAM81B, FAT1, FBXO40, FERMT1, FGR, GALNTL5,
GATA6, GJB5, GLRB, GLYATL1B, GOLGA8N, GPR61, GPX2, GSDME, GSTT4, H2BC3, HBB, HNRNPU, HPGDS, HPS1, HPX, HSD11B1L, HSPB2, ICAM5, IER5L, IGFL3, IL2RA, INTS15, ITK, KCNA5, KCNE1,
KCNE2, KISS1, KLHDC1, KNOP1, LAIR2, LAPTM5, LAT, LGI3, LOXL4, LRRC15, LRRC24, LRRC61, LRRC71, LRRIQ3, LTF, LYL1, MAGEA2B, MAGED4, MECP2, MEIS2, MFAP2, MFAP5, MGAM, MMP10, MMP20,
MMP3, MPL, MRPL50, MTF1, MTTP, MYADML2, MYH13, MYLK2, NAA35, NAT16, NBEA, NCBP3, NFILZ, NMUR2, NOG, NOTCH2NLB, NR0B1, NUTF2, NXPH4, OAS1, ODF2, OGFR, OR10G4, OR2A42, OR7D2,
P2RX2, P2RY2, P2RY8, PAGE2B, PCDHB16, PCDHB5, PCDHB9, PDCD1LG2, PDZRN4, PHF24, PLA1A, PLEKHG7, POMC, PPM1A, PPP1R27, PPP1R37, PRB1, PRPH, PRSS33, PSMA1, PTK6, PXT1, QNG1, RAB36, RALGAPB,
RHOJ, RIPK2, RUBCNL, S100Z, SETSIP, SFTPD, SIGLEC15, SIRPG, SLC13A5, SNAI2, SORD, SPEM1, SPINT3, SPMIP10, SRSF2, STAP1, STRADA, SULT2A1, TAL1, TBC1D26, TBC1D32, TBX3, TCF24, TESPA1, TEX19,
TF, TFB1M, TMPRSS12, TMPRSS13, TOLLIP, TOX3, TP53AIP1, TRIM50, TRIM60, TRIM77, TRPM2, TTC36, TWIST1, UPF1, URB1, UTS2, UTS2B, VWA3A, WFDC11, WNT8B, XPNPEP2, ZC2HC1B, ZC3H11D, ZDHHC21, ZMYND12,
ZNF396, ZNF503, ZNF691

Silenced gene: B4GALNT3
